Set: CPC006 SKMEL28 6H-mw-ras12-10.0
Species: Homo sapiens
Database: Enrichr library LINCS L1000 Chem Pert
Set type: genes differentially expressed after treatment with a drug or compound
Resource: https://clue.io/

Up-regulated or higher (101):
- ACAA2 (acetyl-CoA acyltransferase 2)
- ADD3 (adducin 3)
- ADH5 (alcohol dehydrogenase 5 (class III), chi polypeptide)
- AKR1B1 (aldo-keto reductase family 1 member B)
- AMZ2 (archaelysin family metallopeptidase 2)
- AQP1 (aquaporin 1 (Colton blood group))
- ARHGAP19 (Rho GTPase activating protein 19)
- ARHGAP33 (Rho GTPase activating protein 33)
- ARHGAP35 (Rho GTPase activating protein 35)
- ARID4B (AT-rich interaction domain 4B)
- ARL6IP1 (ARL6 interacting reticulophagy regulator 1)
- ARSD (arylsulfatase D)
- ATP2B3 (ATPase plasma membrane Ca2+ transporting 3)
- AURKA (aurora kinase A)
- BCL2 (BCL2 apoptosis regulator)
- BTF3P11 (basic transcription factor 3 pseudogene 11)
- CAB39 (calcium binding protein 39)
- CACNG4 (calcium voltage-gated channel auxiliary subunit gamma 4)
- CACNG5 (calcium voltage-gated channel auxiliary subunit gamma 5)
- CALU (calumenin)
- CCL25 (C-C motif chemokine ligand 25)
- CCND1 (cyclin D1)
- CCR9 (C-C motif chemokine receptor 9)
- CD44 (CD44 molecule (IN blood group))
- CFAP68 (cilia and flagella associated protein 68)
- CMAS (cytidine monophosphate N-acetylneuraminic acid synthetase)
- COIL (coilin)
- COL10A1 (collagen type X alpha 1 chain)
- COPZ1 (coat protein complex I subunit zeta 1)
- COPZ2 (coat protein complex I subunit zeta 2)
- CORO1A (coronin 1A)
- CRBN (cereblon)
- DCAF11 (DDB1 and CUL4 associated factor 11)
- DICER1 (dicer 1, ribonuclease III)
- DLEC1 (DLEC1 cilia and flagella associated protein)
- DTNA (dystrobrevin alpha)
- EN1 (engrailed homeobox 1)
- FBXL12 (F-box and leucine rich repeat protein 12)
- FBXO9 (F-box protein 9)
- GPR22 (G protein-coupled receptor 22)
- H2BC8 (H2B clustered histone 8)
- HAUS5 (HAUS augmin like complex subunit 5)
- HAVCR1 (hepatitis A virus cellular receptor 1)
- HEBP1 (heme binding protein 1)
- HEMK1 (HemK methyltransferase 1, mitochondrial release factors N(5)-glutamine)
- HOMER2 (homer scaffold protein 2)
- HOXA1 (homeobox A1)
- HSP90B1 (heat shock protein 90 beta family member 1)
- HSPG2 (heparan sulfate proteoglycan 2)
- HSPH1 (heat shock protein family H (Hsp110) member 1)
- IGFBP1 (insulin like growth factor binding protein 1)
- IGHM (immunoglobulin heavy constant mu)
- IMPG1 (interphotoreceptor matrix proteoglycan 1)
- ITM2B (integral membrane protein 2B)
- ITPR1 (inositol 1,4,5-trisphosphate receptor type 1)
- KDM4A (lysine demethylase 4A)
- KIF18B (kinesin family member 18B)
- KIF22 (kinesin family member 22)
- LAP3 (leucine aminopeptidase 3)
- LHX1 (LIM homeobox 1)
- LRTM1 (leucine rich repeat transmembrane protein 1)
- MAGI1 (membrane associated guanylate kinase, WW and PDZ domain containing 1)
- MPP3 (MAGUK p55 scaffold protein 3)
- MVB12B (multivesicular body subunit 12B)
- NABP1 (nucleic acid binding protein 1)
- NOTCH1 (notch receptor 1)
- NOX4 (NADPH oxidase 4)
- NPM1 (nucleophosmin 1)
- NPM3 (nucleophosmin/nucleoplasmin 3)
- NPTN (neuroplastin)
- NR3C1 (nuclear receptor subfamily 3 group C member 1)
- NREP (neuronal regeneration related protein)
- NTRK2 (neurotrophic receptor tyrosine kinase 2)
- OGFRL1 (opioid growth factor receptor like 1)
- PCGF2 (polycomb group ring finger 2)
- PHGDH (phosphoglycerate dehydrogenase)
- PKP3 (plakophilin 3)
- PLCE1 (phospholipase C epsilon 1)
- POLG2 (DNA polymerase gamma 2, accessory subunit)
- PPFIBP2 (PPFIB scaffold protein 2)
- PPIA (peptidylprolyl isomerase A)
- PPP1CC (protein phosphatase 1 catalytic subunit gamma)
- PPP2R5B (protein phosphatase 2 regulatory subunit B'beta)
- PPP2R5C (protein phosphatase 2 regulatory subunit B'gamma)
- PPP6R1 (protein phosphatase 6 regulatory subunit 1)
- PTK2B (protein tyrosine kinase 2 beta)
- PTPN22 (protein tyrosine phosphatase non-receptor type 22)
- PWP1 (PWP1 homolog, endonuclein)
- RBM8A (RNA binding motif protein 8A)
- SFI1 (SFI1 centrin binding protein)
- SORBS3 (sorbin and SH3 domain containing 3)
- SYTL2 (synaptotagmin like 2)
- TAPBPL (TAP binding protein like)
- TBC1D1 (TBC1 domain family member 1)
- TCP10L3 (t-complex 10 like 3 (pseudogene))
- TJAP1 (tight junction associated protein 1)
- UBE2C (ubiquitin conjugating enzyme E2 C)
- UBR5 (ubiquitin protein ligase E3 component n-recognin 5)
- UTP14A (UTP14A small subunit processome component)
- ZNF148 (zinc finger protein 148)
- ZNF586 (zinc finger protein 586)

Down-regulated or lower (76):
ASAP3 BEND5 ZSCAN18 ASB1 DHRS2 LYRM1 ZNHIT2 DAXX GP2 HLA-DRA ZNHIT6 BBIP1 PVRIG CYP3A43 CHIC2 GCNT3 BCAT1 CYP1A1 DENND3 COMT BLVRA ENOPH1 CYB5B SUV39H1 ANXA2
ATXN7L1 SMC1A RITA1 TLE1 HADHB BAD CCL17 EGFR GRK3 AP1S1 AKR1C1 OXCT1 HAGH AKR7A2 STAT5B FBXO5 CEACAM5 CAPN1 NALF2 CD47 TFDP1 SUGCT GNG11 HROB ZNF79
METRN AIMP2 BUB1 RACK1 BABAM2 DHRS9 CHN2 LRP10 COL8A1 CPNE6 CLN3 CACNB1 PSMC6 CAMK2B CIB2 CEP83 CYP2A7 CALU VCAN FOXD2 DYNLL1 EPRS1 BIRC5 FAHD2A HHEX
EIF1
